LJP007 HCC515 24H-tanespimycin-10
Homo sapiens, Enrichr library LINCS L1000 Chem Pert

Set type: genes differentially expressed after treatment with a drug or compound
Resource: https://clue.io/

Up-regulated or higher (93):
- ABHD4 (abhydrolase domain containing 4, N-acyl phospholipase B)
- AFF1 (ALF transcription elongation factor 1)
- AHSA1 (activator of HSP90 ATPase activity 1)
- ALCAM (activated leukocyte cell adhesion molecule)
- APOD (apolipoprotein D)
- ARL6IP5 (ARF like GTPase 6 interacting protein 5)
- ASCL1 (achaete-scute family bHLH transcription factor 1)
- ASS1 (argininosuccinate synthase 1)
- ATF5 (activating transcription factor 5)
- BAG2 (BAG cochaperone 2)
- BAG3 (BAG cochaperone 3)
- BASP1 (brain abundant membrane attached signal protein 1)
- CADM1 (cell adhesion molecule 1)
- CASK (calcium/calmodulin dependent serine protein kinase)
- CAVIN2 (caveolae associated protein 2)
- CDK19 (cyclin dependent kinase 19)
- CDK7 (cyclin dependent kinase 7)
- CHORDC1 (cysteine and histidine rich domain containing 1)
- CKS2 (CDC28 protein kinase regulatory subunit 2)
- COL4A5 (collagen type IV alpha 5 chain)
- CRABP1 (cellular retinoic acid binding protein 1)
- CREB3L2 (cAMP responsive element binding protein 3 like 2)
- CTSC (cathepsin C)
- CXCL13 (C-X-C motif chemokine ligand 13)
- DDX17 (DEAD-box helicase 17)
- DNAJB1 (DnaJ heat shock protein family (Hsp40) member B1)
- DNAJB6 (DnaJ heat shock protein family (Hsp40) member B6)
- DNAJB9 (DnaJ heat shock protein family (Hsp40) member B9)
- DUSP3 (dual specificity phosphatase 3)
- EIF4B (eukaryotic translation initiation factor 4B)
- ERG28 (ergosterol biosynthesis 28 homolog)
- FOXJ3 (forkhead box J3)
- GADD45B (growth arrest and DNA damage inducible beta)
- GCNT1 (glucosaminyl (N-acetyl) transferase 1)
- GPX3 (glutathione peroxidase 3)
- GREB1 (growth regulating estrogen receptor binding 1)
- HMGCS1 (3-hydroxy-3-methylglutaryl-CoA synthase 1)
- HMOX1 (heme oxygenase 1)
- HSPA8 (heat shock protein family A (Hsp70) member 8)
- HSPB1 (heat shock protein family B (small) member 1)
- HSPB8 (heat shock protein family B (small) member 8)
- HSPH1 (heat shock protein family H (Hsp110) member 1)
- HTATIP2 (HIV-1 Tat interactive protein 2)
- HYOU1 (hypoxia up-regulated 1)
- KLHL24 (kelch like family member 24)
- MAGEA3 (MAGE family member A3)
- MAGED1 (MAGE family member D1)
- MAL (mal, T cell differentiation protein (MAL blood group))
- MAOA (monoamine oxidase A)
- MAOB (monoamine oxidase B)
- ME1 (malic enzyme 1)
- MERTK (MER proto-oncogene, tyrosine kinase)
- MLLT11 (MLLT11 transcription factor 7 cofactor)
- MME (membrane metalloendopeptidase)
- MSMO1 (methylsterol monooxygenase 1)
- MXI1 (MAX interactor 1, dimerization protein)
- NFAT5 (nuclear factor of activated T cells 5)
- OSER1 (oxidative stress responsive serine rich 1)
- P4HA2 (prolyl 4-hydroxylase subunit alpha 2)
- PDZK1 (PDZ domain containing 1)
- PIK3R1 (phosphoinositide-3-kinase regulatory subunit 1)
- PIK3R3 (phosphoinositide-3-kinase regulatory subunit 3)
- PIR (pirin)
- PLAC8 (placenta associated 8)
- PPBP (pro-platelet basic protein)
- PRPF4 (pre-mRNA splicing tri-snRNP complex factor PRPF4)
- QPRT (quinolinate phosphoribosyltransferase)
- RCN1 (reticulocalbin 1)
- RGS2 (regulator of G protein signaling 2)
- S100P (S100 calcium binding protein P)
- SAT1 (spermidine/spermine N1-acetyltransferase 1)
- SC5D (sterol-C5-desaturase)
- SERPINH1 (serpin family H member 1)
- SLC11A2 (solute carrier family 11 member 2)
- SLC2A3 (solute carrier family 2 member 3)
- SLC31A1 (solute carrier family 31 member 1)
- SLC39A8 (solute carrier family 39 member 8)
- SORBS2 (sorbin and SH3 domain containing 2)
- SPR (sepiapterin reductase)
- SPTLC2 (serine palmitoyltransferase long chain base subunit 2)
- STK17B (serine/threonine kinase 17b)
- STK26 (serine/threonine kinase 26)
- STOM (stomatin)
- SYT1 (synaptotagmin 1)
- TIMP3 (TIMP metallopeptidase inhibitor 3)
- TPD52L1 (TPD52 like 1)
- TRAM1 (translocation associated membrane protein 1)
- TSPYL4 (TSPY like 4)
- UBFD1 (ubiquitin family domain containing 1)
- UGCG (UDP-glucose ceramide glucosyltransferase)
- XBP1 (X-box binding protein 1)
- ZBTB16 (zinc finger and BTB domain containing 16)
- ZMYND8 (zinc finger MYND-type containing 8)

Down-regulated or lower (134):
- ALDH1A3 (aldehyde dehydrogenase 1 family member A3)
- AOC1 (amine oxidase copper containing 1)
- ARHGDIA (Rho GDP dissociation inhibitor alpha)
- ARL4C (ARF like GTPase 4C)
- ASRGL1 (asparaginase and isoaspartyl peptidase 1)
- BHLHE40 (basic helix-loop-helix family member e40)
- BHLHE41 (basic helix-loop-helix family member e41)
- BPHL (biphenyl hydrolase like)
- C3 (complement C3)
- C6orf62 (chromosome 6 open reading frame 62)
- CA2 (carbonic anhydrase 2)
- CAPN1 (calpain 1)
- CARD10 (caspase recruitment domain family member 10)
- CCL2 (C-C motif chemokine ligand 2)
- CDC42EP4 (CDC42 effector protein 4)
- CDC45 (cell division cycle 45)
- CDCA4 (cell division cycle associated 4)
- CDKN1A (cyclin dependent kinase inhibitor 1A)
- CDT1 (chromatin licensing and DNA replication factor 1)
- CENPU (centromere protein U)
- CFI (complement factor I)
- CHL1 (cell adhesion molecule L1 like)
- CHST2 (carbohydrate sulfotransferase 2)
- CP (ceruloplasmin)
- CPB1 (carboxypeptidase B1)
- CSTA (cystatin A)
- CXCL3 (C-X-C motif chemokine ligand 3)
- DHFR (dihydrofolate reductase)
- DTL (denticleless E3 ubiquitin protein ligase adapter)
- DUSP4 (dual specificity phosphatase 4)
- DUSP6 (dual specificity phosphatase 6)
- EIF5 (eukaryotic translation initiation factor 5)
- EMP1 (epithelial membrane protein 1)
- ENPP2 (ectonucleotide pyrophosphatase/phosphodiesterase 2)
- EPHB2 (EPH receptor B2)
- EZH2 (enhancer of zeste 2 polycomb repressive complex 2 subunit)
- F2RL1 (F2R like trypsin receptor 1)
- F3 (coagulation factor III, tissue factor)
- FABP5 (fatty acid binding protein 5)
- FANCI (FA complementation group I)
- FERMT1 (FERM domain containing kindlin 1)
- FGFR3 (fibroblast growth factor receptor 3)
- FOSL1 (FOS like 1, AP-1 transcription factor subunit)
- FST (follistatin)
- GATA6 (GATA binding protein 6)
- GATM (glycine amidinotransferase)
- GINS1 (GINS complex subunit 1)
- GINS2 (GINS complex subunit 2)
- GJA1 (gap junction protein alpha 1)
- HELLS (helicase, lymphoid specific)
- HK1 (hexokinase 1)
- HLA-DRB1 (major histocompatibility complex, class II, DR beta 1)
- HOPX (HOP homeobox)
- IER3 (immediate early response 3)
- IER5 (immediate early response 5)
- IGFBP3 (insulin like growth factor binding protein 3)
- IGFBP7 (insulin like growth factor binding protein 7)
- INAVA (innate immunity activator)
- INHBB (inhibin subunit beta B)
- ITGA6 (integrin subunit alpha 6)
- JAG1 (jagged canonical Notch ligand 1)
- KCTD12 (potassium channel tetramerization domain containing 12)
- KLF4 (KLF transcription factor 4)
- KLF5 (KLF transcription factor 5)
- KNTC1 (kinetochore associated 1)
- LAMC2 (laminin subunit gamma 2)
- LEFTY1 (left-right determination factor 1)
- LHFPL6 (LHFPL tetraspan subfamily member 6)
- LIG1 (DNA ligase 1)
- MAP4K4 (mitogen-activated protein kinase kinase kinase kinase 4)
- MARCKS (myristoylated alanine rich protein kinase C substrate)
- MARCKSL1 (MARCKS like 1)
- MCM2 (minichromosome maintenance complex component 2)
- MCM3 (minichromosome maintenance complex component 3)
- MCM4 (minichromosome maintenance complex component 4)
- MCM5 (minichromosome maintenance complex component 5)
- MCM6 (minichromosome maintenance complex component 6)
- MCM7 (minichromosome maintenance complex component 7)
- MCUB (mitochondrial calcium uniporter dominant negative subunit beta)
- MECOM (MDS1 and EVI1 complex locus)
- MMD (monocyte to macrophage differentiation associated)
- MUC1 (mucin 1, cell surface associated)
- MXRA5 (matrix remodeling associated 5)
- MYC (MYC proto-oncogene, bHLH transcription factor)
- MYRF (myelin regulatory factor)
- NOP56 (NOP56 ribonucleoprotein)
- NREP (neuronal regeneration related protein)
- PCNA (proliferating cell nuclear antigen)
- PCSK1 (proprotein convertase subtilisin/kexin type 1)
- PDGFRA (platelet derived growth factor receptor alpha)
- PER2 (period circadian regulator 2)
- PER3 (period circadian regulator 3)
- PHLDA1 (pleckstrin homology like domain family A member 1)
- PHLDA2 (pleckstrin homology like domain family A member 2)
- PLAT (plasminogen activator, tissue type)
- PLAUR (plasminogen activator, urokinase receptor)
- PLBD1 (phospholipase B domain containing 1)
- PLEKHJ1 (pleckstrin homology domain containing J1)
- PLSCR4 (phospholipid scramblase 4)
- POLE (DNA polymerase epsilon, catalytic subunit)
- POLE2 (DNA polymerase epsilon 2, accessory subunit)
- PRIM1 (DNA primase subunit 1)
- PRSS21 (serine protease 21)
- PRSS3 (serine protease 3)
- RAB31 (RAB31, member RAS oncogene family)
- RBP1 (retinol binding protein 1)
- REG1A (regenerating family member 1 alpha)
- RFC2 (replication factor C subunit 2)
- RPS6KA1 (ribosomal protein S6 kinase A1)
- SCD5 (stearoyl-CoA desaturase 5)
- SERPINB2 (serpin family B member 2)
- SERPINB5 (serpin family B member 5)
- SNRPB (small nuclear ribonucleoprotein polypeptides B and B1)
- SOX11 (SRY-box transcription factor 11)
- SOX9 (SRY-box transcription factor 9)
- SPARCL1 (SPARC like 1)
- SPON1 (spondin 1)
- SPRY2 (sprouty RTK signaling antagonist 2)
- STX1A (syntaxin 1A)
- SYNJ2 (synaptojanin 2)
- TAGLN2 (transgelin 2)
- TFDP1 (transcription factor Dp-1)
- TKTL1 (transketolase like 1)
- TLCD3A (TLC domain containing 3A)
- TM4SF1 (transmembrane 4 L six family member 1)
- TRMT5 (tRNA methyltransferase 5)
- TSPAN8 (tetraspanin 8)
- TYMS (thymidylate synthetase)
- UBR7 (ubiquitin protein ligase E3 component n-recognin 7)
- UNG (uracil DNA glycosylase)
- USP1 (ubiquitin specific peptidase 1)
- VSNL1 (visinin like 1)
- ZFPM2 (zinc finger protein, FOG family member 2)
- ZW10 (zw10 kinetochore protein)
